Organism: Rattus norvegicus
Source: Enrichr library DrugMatrix
Set type: genes differentially expressed in rat or human cells and tissues after a compound
Resource: https://ntp.niehs.nih.gov/drugmatrix/

Up-regulated or higher (309):
Fam76a, Mybpc3, Dcn, Rbpms2, Plcg1, S100a4, Ap1s2, Mypn, Fkbp1a, Itga7, Ldha, Unc119, Dync1li2, Ppp1cb, Selenow, Gstp1, Crym, Rpl10, Npm1, Ttc1, Xpo7, Igfbp5, Mcrip2, Ntmt1, Ppp1cc,
Zfp36l2, Cep85, Tmem14c, Ndufb8, Chd4, Tob2, Ltbp4, Sgta, Col6a3, Fgf9, Pyroxd2, Golga4, Arap1, Htra1, Tuba1b, Dennd2b, Aoc3, Itgb1bp2, Clic5, Cyb5b, Ppp3r1, Hprt1, Gda, Akr1b1, Eif5,
Kat2b, Csrp1, Herpud1, Csrp3, Acaa2, Clk4, Tpm2, Atp5pb, Txnip, Uso1, Fcgrt, Vdac2, Sln, Mtarc2, Tnfrsf12a, Cdipt, Ivns1abp, Trim35, Ap2m1, Canx, Ccl5, Phospho1, Zeb1, Emc10, Kmt2b,
Mmp15, Cd63, Dennd5a, Atp5mc2, Capn15, Dlc1, Slc25a3, Hopx, Rpl23, Rexo4, Ctdsp1, Eef2, Rpl12, Lmod2, Fbxw5, Psmb7, Npy, Tln1, Rab11fip5, Psmc4, RGD1564906, Dhrs7c, Gnb1, Rps15, Rrad,
Scn7a, Dusp8, Rraga, Tle5, Pkp2, Cspg4, Cuta, Mat2b, Akt1, Ctbs, Vps29, Gpx3, Tspan12, Prdx2, Hspe1, Casq1, Rpl39, Nsun2, Naxe, Tcea3, Rpl10a, Tie1, Ppp2ca, Tcp1, Xirp1,
Tbce, Map1a, Actn2, Laptm4b, Tns1, Dpagt1, Popdc2, Acadm, Adam15, Cggbp1, Flna, Atp1b1, Ldhal1, Eln, Fmc1, Kansl2, Map2k1, Penk, Phlda3, Hacd1, Smim7, Dab2ip, Dffa, Cops4, Hspb7,
Samm50, Ccdc47, Fth1, Tgfb3, Nlgn2, Ehd2, Lzts2, Ndufa5, Hmga2, Nedd4, Hfe, C1h11orf58, Sec31a, Abcb6, Timm13, Adprhl1, Clic4, Glod5, Msl2, Pdk4, Gpc1, Rps6, Cisd3, Rack1, Adamtsl4,
Eif2s1, C1qbp, Akr1a1, Col5a1, Acads, Zfp219, Esam, Alas1, Macroh2a1, Calm3, Pxylp1, Gsta2, Depp1, Rnpep, LOC100125365, Hspa8, Slc4a3, Anxa2, Prps1, Gadd45a, Ramp2, Plec, Ddx1, Fbxw11, Doc2g,
Ndrg4, Armcx3, Dpp7, Sh3bgr, Pcolce, Urod, Babam1, Itpa, Mlycd, Slain2, RGD1561181, Lamp1, Coq10a, Ppif, Baz1b, Npc2, Col4a1, Adamts1, Smad5, Psmb3, Rab11a, Bst1, Vegfb, Tarbp2, Cog2,
Pgam1, Arf5, Coq7, Tmem256, Phldb1, Acox1, Fitm1, Tmpo, Rheb, Mrpl28, Pitpnb, Cryab, Anxa5, Shank3, Tprg1l, Scn1b, Ak3, Myh9, Hspb8, Acta1, Use1, Lmcd1, Cox5a, Apoe, Rapgef5,
Agrn, Lamtor1, Htra3, Sptbn1, Timm23, Hrc, Bsg, Myh11, Hnrnpm, Ctbp1, Rps3a, Banf1, Nnt, Dsp, Nrbp2, Med25, Eif4a1, Plat, Abi3bp, Ccdc80, Exosc4, Nid2, Sparcl1, Wbp2, Trak1,
Ndufa10l1, Grpel1, Mmrn2, Trir, Nek7, Srsf5, Fam111a, Vim, Rps11, Sorbs2, Per1, Schip1, Fh, Rnf10, Pdk2, Mrpl17, Kdelr1, Tmem50a, Bola1, Bhlhe41, Idh3g, Acad8, Slc16a1, Rps19, Rpl6,
Ptgis, Myl3, Psme1, Nedd8, Hspb6, Tpt1, Obscn, Pttg1ip, Slc12a7

Down-regulated or lower (290):
Nrep, Ldaf1, Sert1, Tln2, Bckdk, Eif3a, Rps17, Amfr, Ran, Cs, Clta, Hspa5, Efr3a, Pxmp2, Mrps24, Prph, Selenof, Cd74, Eef1g, Ndufa3, Vmp1, Eef1b2, Sdhd, Trim72, Wdr83os,
Rps20, Retsat, Mdh2, Mims1, Mrps16, Lamtor4, Mylk3, Etfb, Ybx1, Tpm1, Rere, Acsl1, Gja1, Faap24, Hadh, Mrps5, Cxxc5, Tsc22d4, Lman1, Acd, Ndufb10, Lrrc4b, Chst10, Cpne3, Mfge8,
Pecr, Tmem11, Nme2, Btbd1, Stard7, Cox17, Wsb2, Mtmr2, Ppfibp1, Casq2, Fhl2, Tmod1, Gspt1, Cldnd1, Retreg1, Palm2akap2, Ccng1, Snw1, Plpp3, Uqcrc2, Wdr1, Gbe1, Tcf4, Sorbs1, Tspan3,
Gmpr, Ccni, Paics, Rbbp7, Ndfip1, Gabarap, Rpl29, Ptpn11, Ehd4, Cisd1, Churc1, Dhrs11, LOC685548, Pabir1, Stat3, Pklr, Ndufb11, Atp5mf, Suclg1, Sparc, Ciapin1, Hmgb1, Ppp1r3c, Irf2bpl, Mpc1,
Stau2, Acat1, Rcan2, Ddx6, Psmb4, Atp5f1c, Mrpl27, Klf4, Folr1, Lamb1, Krcc1, Ccnd2, Ube2f, Dstn, Ndufv2, Anapc11, Rab11b, Rrp7a, Inpp5a, Zc3h15-ps3, Atp6v0b, Tubb4b, Lgals1, Mef2a, Mrpl45,
Tfrc, Plbd2, Arl2bp, Ndufb7, Cidea, Cdv3l1, Mrps25, Txlnb, Asic3, Spop, Arf4, Mtss1, Ndufs7, Park7, Son, Rab5if, Nudt4, Rasa1, Ube2g1, Actr10, Pcmtd2, Cavin1, Mrpl41, Bckdhb, Decr1,
Mrpl30, Mgp, Ikzf5, Apoo, Ranbp9, Spink8, Kcna2, Mtx2, Dram2, Gfm1, Dync1i2, Ltap1, Hibadh, Pxdn, Mccc1, Cstb, Nptn, Fam120a, Mgat3, Nop10, Ddit4l, Rpl35a, Tmem50b, Zfand6, Aldh6a1,
Psenen, Mrps35, Mrpl3, Nexn, Msrb1, Mrps28, Ibsp, Pcbp1, Tcp11l2, Klf9, Ciao2b, Mrpl16, Ywhah, Pln, Rhoc, Lage3, Selenoh, Atp5mc1, Hbs1l, Zfp638, Arhgap21, Ugp2, Gtf2h5, Kmt5a, Txn1,
Napa, Slc25a4, Ndufs2, Lum, Kiaa1191, Ybx3, Tnfsf12, Qki, Vdac3, Pdcd6, Ywhae, Cav1, Hnrnpk, Pgk1, Btf3, Hsbp1, Dlat, Secisbp2l, Adra1b, Timm21, Sdhb, Tnni3, Cdc42, Chpt1, Bach1,
Glul, Csde1, Fyttd1, Clic2, Atp5mc3, Clpx, Pts, Selenop, Iqsec2, Ppp2cb, Pofut2, Cox7b, Tacr1, Timm10, Acot13, Ccz1, Dyrk2, Sgcb, Hk1, Egln1, Ndufb5, Pde4dip, Manf, Immt, Dusp2,
Tmcc2, Sypl1, Bag1, Uba3, Cul3, Tomm20, Nudt3, Ckm, Eif3h, Apln, Chordc1, Vtn, LOC690109, Cpd, Rnf130, Tceal8, Psmd6, Rps8, Gtpbp2, Pacc1, Mrpl18, Atp5f1a, Atp5po, Dnajb6, Cavin3,
Ucp2, Ehd1, Uqcrh, Dcun1d5, Mlip, Cox8b, Lig4, Timm17a, Ndufs6, Fam162a, Echs1, Cdc50a, Esd, Fabp4, Rps5

Gene list: Myrtecaine-140 mg/kg in Corn Oil-Rat-Heart-1d
